Organism: Homo sapiens
Source: Harmonizome dataset LINCS L1000 CMAP Chemical Perturbation Consensus Signatures
Set type: small molecule perturbation
Association: gene-small molecule associations by differential expression of gene following small molecule perturbation
Measurement: gene expression by L1000 assay

Increased expression (261):
FEZ1 CRYBB3 EBNA1BP2 PFKFB4 PTGER1 FBXW10B FBXW2 GRIK4 COX5A FGF22 KANSL3 HKDC1 MICAL2 ACVRL1 HSD3B1 ATR NOP56 SHC3 EFR3A ZNF696 CHSY1 SMS NTM RAB3B DUSP7
LACTB2 TMEM74B PDLIM2 ASCC3 DENND2A HNRNPR NR5A1 TARS1 SPATA31F2P SCRIB OSBPL10 DOCK4 TRHR PADI3 IFT22 XPOT CYP2U1 SNRPA1 SLC25A32 PXN NF2 CCZ1B KMT2D OR51E2 MAP4K5
DCAF4 ELOVL2 CC2D2B OAS2 MEGF8 IDH3A OAS3 WNT7A CADM4 SH3GLB2 INO80D AP2B1 SIGLEC8 FAM120A AGPAT5 FH HNRNPAB TMPRSS5 EIF5B HAPLN1 PIK3C2A PHLDA3 SLC35F2 NPAS2 HYAL4
NECTIN1 KCNK13 IL20RA CTTN PRMT3 SYPL1 PAIP1 FAM76A ZNF550 NUP210 FBXO22 RNASEH1 ANXA5 APLP2 ZNF706 TUBG1 HTR1A RDH14 DNAAF5 ESR2 PKP2 DKK3 SKIC3 CTNND2 NCF2
HNRNPA2B1 DENR SMTN HOXB1 APEH ENTPD5 OPRD1 EPB41L2 DNAJC2 EXOSC1 CAPN5 GPR4 PGM5 URI1 CDH5 PNPO ZNF665 MID2 PMS2P3 NDUFS6 CTNNAL1 GPR157 ELOC PTDSS1 RGS17
IBA57 LINC00667 DOCK6 ZNF337 CCDC47 IVD RHOBTB2 SOX18 CHRNE YWHAB MOXD1 VPS53 NEDD9 F2RL3 IARS1 DPH2 TNFRSF10B LSP1 ZNF440 CRYBA4 LGALS3 DEGS1 PUS7 KCNIP1 RAB40AL
CGB3 RNF216 IFI27 COL4A2 GDPD3 CLIC5 TAS2R13 KLK2 TMSB4Y SLC67A1-AS DDX54 IFI44L MAFK ERVMER34-1 JPT1 HACD2 GJA5 TUBB6 PLXNB3 IRAK1 L2HGDH SLC30A9 LOC283683 SOS2 CHRNA6
MDH2 CAMK4 CSE1L TIGAR LOXL1 NXPE3 OXCT2 IFFO1 KCNF1 SLC35F6 RAMP2 PPIF AEN POLM SLC22A6 NPTN ESRRA SNX24 TRIM22 OSBPL7 ASAP1 ITGA3 IRF5 ZNF639 PTK6
MRM2 LARS1 POPDC2 SHARPIN ZMAT3 TIMM22 FN3K ZDHHC14 EHD4 DUX4L8 HS3ST3A1 HOXA11 RABGGTB CSK NCKAP1 RBM26 CD1D NECAB3 CARD10 INKA2 ATP8B1 ALS2CL TMEM177 MTCL2 PSPN
HIGD1B MTCH2 DDX51 FDXR ZNF160 PRND IGSF9B ITGA7 CCDC40 BOP1 PNMT SMARCA4 B3GALNT1 CD70 COL4A1 PRMT2IP FHOD3 WWTR1 FRAS1 FRMD4A ERI3 SPOCK1 MAPK4 TMEM158 B3GAT1
KIF25 UBE2G2 TANC2 HABP4 EXD3 AP3D1 EPM2A HES2 PPIEL SOCS7 MKRN3

Decreased expression (200):
RAB13, MAGEL2, RBM4B, PPWD1, PFDN5, ERLIN1, PEF1, C3AR1, PPP6R3, MYEF2, XIAP, SPAG7, RAD21L1, PRSS16, E2F6, WBP1L, IST1, ABI3BP, MMP8, NR1H3, CST7, ARHGAP24, DPF2, ENPP4, RAB1B,
CERT1, USP47, ZNF175, VPS45, SOX30, MRPL49, NDN, OR7A5, MYL6, RTF2, NAB2, NALF2, NSD3, PIK3C3, BCKDHA, NCF4, PIK3C2G, SLC35A1, MS4A3, CASP9, PEX19, ASCC1, SYF2, TRMT44, LDAF1,
HMGCR, ADCYAP1, SIGLEC6, MXI1, AGO3, DERL2, HTRA1, CRELD1, WDFY3, PPP2R5A, ZC4H2, ZFP36L2, LGMN, LAG3, ZNF395, CEACAM8, MED8, SERPING1, MTUS2, NMT1, HSPB1, THNSL2, BTC, YPEL5, CLEC2B,
TMEM59, TTI2, CBX7, SMARCA1, EXTL2, OARD1, TERF2IP, PARL, NMBR, FBXO7, RNF130, PMF1, LMBRD1, CCNH, FIG4, BANP, LHFPL2, CNNM2, CXCL13, UFSP2, C1R, NBAS, FZD7, BBS9, TNFSF13,
UBAP1, PGGT1B, ABHD5, LGALS8, KLHL36, WDR33, VAMP8, SSR2, WDR19, PIK3CG, NDUFS4, SERPINI1, MBD4, RFWD3, MAP7D3, DNMBP, GDAP2, AIP, BPI, MAML3, NTS, MYL6B, TRIM48, SPATA6L, EAF2,
ATP2C1, ZNF552, ST7, C1S, UBE2D3, RIT1, MMP13, DRC9, ITM2C, FGF23, ATRAID, CTSG, ARL3, TGDS, SEM1, PRDM4, TAF5, CDK11A, SMPDL3B, ARSB, KRT24, PLCD1, RESF1, CD2, TK1,
SEMA4A, LAX1, STYXL1, F3, KIF20B, NME8, TCL6, TPST2, TMEM39B, POLR2C, COLEC10, DGCR11, SOCS5, DLK1, RSBN1, MMP3, KRT15, PTPN22, CXCL2, ADD3, LHPP, BCL6, KRT13, EIPR1, PHF21A,
EIF3L, UFC1, ERLIN2, SLC16A7, ZNF212, HADHB, LRRC8B, NDUFB2, ANKMY2, ERCC5, ARMCX6, P4HA1, KAT5, PPP4R3B, AP1G1, UBE2L6, PER3, GLA, PROS1, ABHD10, FXR1, RBM48, DDHD2, CNGB1, DCTN5

Gene list: BRD-K33986892
